BRD-K40175214_torin-1_MCF7_3_h_0.04_um
Homo sapiens, Harmonizome dataset LINCS L1000 CMAP Signatures of Differentially Expressed Genes for Small Molecules

Set type: small molecule perturbation
Association: gene-small molecule associations by differential expression of gene following small molecule perturbation
Measurement: gene expression by L1000 assay

Increased expression (42):
- 1060P11.3
- AKR1B10 (aldo-keto reductase family 1 member B10)
- ALDH1A1 (aldehyde dehydrogenase 1 family member A1)
- ALDH3A1 (aldehyde dehydrogenase 3 family member A1)
- APOE (apolipoprotein E)
- DDX17 (DEAD-box helicase 17)
- EGR1 (early growth response 1)
- FBN2 (fibrillin 2)
- FBXO11 (F-box protein 11)
- FOXG1 (forkhead box G1)
- GABRP (gamma-aminobutyric acid type A receptor subunit pi)
- GADD45B (growth arrest and DNA damage inducible beta)
- GLUL (glutamate-ammonia ligase)
- GRB10 (growth factor receptor bound protein 10)
- HLA-B (major histocompatibility complex, class I, B)
- IL6ST (interleukin 6 cytokine family signal transducer)
- KRT15 (keratin 15)
- LGALS3BP (galectin 3 binding protein)
- MED24 (mediator complex subunit 24)
- MET (MET proto-oncogene, receptor tyrosine kinase)
- NR1D2 (nuclear receptor subfamily 1 group D member 2)
- NR3C1 (nuclear receptor subfamily 3 group C member 1)
- NRIP1 (nuclear receptor interacting protein 1)
- PDGFD (platelet derived growth factor D)
- PNKP (polynucleotide kinase 3'-phosphatase)
- PTN (pleiotrophin)
- RAD21 (RAD21 cohesin complex component)
- RARRES1 (retinoic acid receptor responder 1)
- RGS13 (regulator of G protein signaling 13)
- RGS2 (regulator of G protein signaling 2)
- RPL39L (ribosomal protein L39 like)
- SAT1 (spermidine/spermine N1-acetyltransferase 1)
- SCGB1A1 (secretoglobin family 1A member 1)
- SEC14L2 (SEC14 like lipid binding 2)
- SLC16A7 (solute carrier family 16 member 7)
- TESC (tescalcin)
- TFPI2 (tissue factor pathway inhibitor 2)
- TPP1 (tripeptidyl peptidase 1)
- TXNIP (thioredoxin interacting protein)
- UCHL1 (ubiquitin C-terminal hydrolase L1)
- VTCN1 (V-set domain containing T cell activation inhibitor 1)
- ZBTB38 (zinc finger and BTB domain containing 38)

Decreased expression (15):
- EPHA3 (EPH receptor A3)
- MFAP5 (microfibril associated protein 5)
- CEACAM5 (CEA cell adhesion molecule 5)
- MAGEA12 (MAGE family member A12)
- CPE (carboxypeptidase E)
- TES (testin LIM domain protein)
- SPINK1 (serine peptidase inhibitor Kazal type 1)
- PODXL (podocalyxin like)
- NNMT (nicotinamide N-methyltransferase)
- GCH1 (GTP cyclohydrolase 1)
- CCND1 (cyclin D1)
- MAGEA3 (MAGE family member A3)
- GREM1 (gremlin 1, DAN family BMP antagonist)
- CSRP1 (cysteine and glycine rich protein 1)
- MAGEA6 (MAGE family member A6)
